Organism: Homo sapiens
Source: Harmonizome dataset Carcinogenome Chemical Perturbation Carcinogenicity Signatures
Set type: small molecule perturbation
Association: gene-small molecule perturbation associations by differential expression of gene following small molecule perturbation
Measurement: gene expression by L1000 assay

Increased expression (1000):
CEBPD, PFKM, CCRL2, NFKBIL1, AP4M1, ICAM5, INSL5, CYB5R1, HTR6, CABP1, GPR162, NEK11, ARHGAP22, PTPRN, PIK3CA, CDCP1, LDHB, ADGRF1, FAM90A1, ZNF35, ZFPM2, UBE2L6, DOC2A, DNAI4, TRIM13,
SLC8A2, APOL5, GNA15, FOLR3, CNGA1, SRI, APOBR, ASIC2, PRKCE, TERT, ZNF415, GPR132, P4HTM, GHRH, NALF1, KCTD12, SYP, TMEM40, AK5, MEAK7, RTL8A, CAMK1D, JHY, KLK1, IRF6,
PIK3R5, PTK2B, CDC50B, HPCAL4, JMJD4, GHR, FKBPL, CRYBA4, NME5, PSORS1C1, HYI, SNCB, FUT1, NRGN, BZW2, SLC17A7, EMX1, GPRC5D, BET1L, DRD5, RHBDL1, CRYBB1, CA7, B3GALT5, HDAC9,
SLC2A4, KISS1, CHST4, ADAM30, CACNG2, PLCH2, FRMPD4, MUC1, AMPD1, KCNC4, CLDN8, KCNE1, BEST2, MOGAT3, KIAA0319, TNNT1, ARC, TP73, RLN2, MSI1, CLBA1, TSNAXIP1, S1PR5, PRSS16, SSTR3,
PRSS23, COLQ, VENTX, OTOR, BTBD8, RASAL1, IL1B, TAGLN3, E4F1, AP3M2, FLNC, SEPTIN5, OPRD1, TIMM22, SATB1, KLK15, BRSK2, KCNJ1, DNAJB5, AGPAT4, GJB5, SCN3B, LFNG, TYW2, ELMO3,
RIMBP2, ST7L, INPP4B, MTMR10, IL1RAPL1, B3GALT2, EPN2, DSE, TRHDE, GJA5, LBX1, TRNAU1AP, CRYBA2, CACNG3, GFRA4, ADAMTS8, PRDM12, ADAM8, PGM5, WNT7A, ARHGEF4, PNLIPRP1, KCNJ4, RPS6KA6, IFT140,
PITX3, CCDC33, RSPH14, LDOC1, NEUROG3, LINC02210-CRHR1, CELA2B, NACAD, GIPR, CTDSPL, MYO15A, NPFFR1, GPR63, PRRG2, ENTREP2, CINP, PRSS50, MLLT1, DPF1, UNC13A, MYO16, MAPK11, PDE6B, KCNH1, BAIAP3,
BARX1, KCNQ4, AGAP2, FBXO41, IER5, DGKI, CAPN9, ANKRD37, ARHGEF9, LARP6, ACTL6B, SCN2A, KRT32, DENND2D, CRYGA, NTSR1, KCNA1, JPH3, IQSEC2, SPATA7, CD22, ARPIN-AP3S2, MMP23B, SCRN3, NNAT,
GRIK4, ATOH1, GPRIN1, PRDM9, TRPC4, NGF, IFT27, KIF1A, GUCY2D, PPIL6, SSBP2, TOLLIP, GK2, LIN37, PRAMEF13, CHD6, DUSP28, SCN8A, DNAH6, CRELD2, CAPN1, RAB43, RASL10A, PLEKHH3, AJAP1,
TAAR5, ETV7, PLEKHG3, KCNN1, OPN1MW3, IPO13, RFX1, SLC7A4, ARL4D, SLITRK2, ARL4C, SLC1A7, GHRHR, GALNT8, IL25, CTBP2, TNNT3, TNFAIP8L2-SCNM1, HSPB3, DNALI1, CDK5R2, TAF5L, LIN7B, DTX2, HDGFL3,
NHERF2, IAPP, TEF, PAOX, TNFRSF6B, BSN, CACNB3, RPL39L, RIMS1, DUSP4, ECHDC3, CLCNKB, PRMT8, EFNA2, H4C7, DAGLA, GPR25, ZNG1A, FFAR3, CCT8L2, CACNA1C, P2RX6, KIRREL1, OR10J1, PGP,
DNAAF11, ADCYAP1R1, KRT83, PCLO, RUNDC3A, WNT6, KIAA1614, MSR1, ETV2, SLC9A2, H2BC11, GATA1, CHRM5, ZBED2, TAS2R3, PRKN, PAQR5, NR5A1, SPEF1, BNC1, EID1, AMH, C5AR2, ZSCAN9, FSCN2,
IL36R, INSRR, AVPR2, PLA2G2F, MED22, SHB, DNAJC17, SLC35C1, AGTR2, KIF26B, HSFX2, OXT, FAM246A, BMP10, NYX, KCNMA1, CALY, OAZ2, GRM3, ARMCX4, H2AP, UGT1A8, ACVRL1, H1-3, SH3TC2,
RXFP3, CD9, GRAMD1C, TFDP2, ACE, PRKCG, FPR3, FSD1, KCNJ5, GPR68, CELA3B, MIER2, NDOR1, CDC42EP3, MS4A12, LRRC42, XDH, HOXB8, GPR173, REM1, MTCH1, RUSC2, TPH1, PDE6A, EHD2,
FOXL1, SCRT1, CD300C, ULBP2, IL12RB1, TAB1, DGKQ, ATP2A1, ADAM11, FOXB1, ZNF500, GBX2, B3GALT1, USB1, NPY4R2, INS, CDKL3, GABRG2, RGS10, ADCYAP1, CFAP69, DNAI1, SPA17, ZDHHC13, RAB36,
FGF5, NXPH4, ZNF93, DYRK1B, PPOX, CDH4, MOK, SLC30A3, FGD2, MMP24OS, NFIX, BRME1, HHLA1, MCHR1, ZNF350, GHSR, CALHM2, MSTN, GABRA1, SCNN1D, STYK1, NEB, TRIM11, CEP15, TIMP2,
ADGRB2, TCP10L, TREM2, STOML1, TULP1, BEX3, MILR1, CAMK2A, PEA15, ZNF688, TLN2, AHDC1, FOS, PAPSS2, TRIM68, BEX4, NPBWR2, OR3A3, NXPH3, SLCO1B1, HAPLN2, NEUROG2, EDN1, SARM1, GUK1,
POMC, FGF3, ZNF215, CLDN7, SYN1, WHR1, PAX1, SLC9A3, SSTR2, AANAT, MEF2C, ARMCX5-GPRASP2, CD300A, SEC14L4, KCNB2, PCDHA10, MAPK7, CAB39L, EHBP1L1, SEC14L5, SPEG, MYH4, ZNHIT2, TM6SF1, CEACAM7,
NEURL1, HTR1A, MYH2, IFT56, MYH15, SPI1, HROB, DENND2A, H2BC17, SUPV3L1, THEMIS2, STARD8, ALLC, OR10H3, H2BC21, GRIN2B, TICAM1, CAV1, PYDC1, OR2H2, TMEM265, TRHR, NXPE4, OR3A1, GNAT1,
GLI2, CRHBP, EPN3, GRM7, CCDC40, HEYL, RPGRIP1L, SLC5A2, TREH, NOVA2, SIGLEC8, PACS1, AQP8, TCEAL9, NECAB2, NTRK1, CPTP, NKX2-5, TSC22D3, NPTX2, ARMCX1, TRIM39-RPP21, UPK1A, DHRS9, ETV3,
ASIC4, SPHK2, APBB1, PRKG1, KLRG1, SPTBN5, MRNIP, TRAIP, JCAD, SLC24A4, CAPN5, CRYM, FCGR2B, CACNA1F, MOXD1, HSD17B1, GRM5, FICD, MYBL1, TMEM143, EGF, INSL6, NME7, GPR85, HAND2,
KIR3DL1, CABP2, ZBTB3, ZFP36, SLFN12, OMP, TLX3, NRXN3, GFOD2, ADAP1, DGKB, SIGLEC9, TBX6, NRDE2, ELOB, DNAH2, CLDN14, CDADC1, GPC5, LEFTY1, KCNS3, CCDC71, NMBR, BLNK, TENT4A,
HUNK, ALX3, PRLH, BCAT2, APOL3, FAT2, ZNF821, TDRKH, PTGS1, NOS1AP, CCDC87, SERPINB2, TRPM2, NAGK, DOC2B, MYL2, ABCC8, PPIAL4H, SLC34A1, MC3R, KIAA0408, TLR3, MMP27, RASL11B, FEZF2,
PLPPR4, YIPF1, SYNGR4, PNMA3, SNN, SPATA17, GCG, MAP3K13, FAM149A, OR3A2, ARHGAP9, B3GALT4, HOXC5, MROH7, ASCL3, CLEC10A, WRNIP1, PTPRB, VPS50, ENPP4, SAMD4B, FRMPD1, A4GNT, BDKRB1, LOXL1,
SCN3A, TTC22, CCKAR, TLL2, ATRNL1, DIPK1A, MYF5, RNF25, PPP1R16B, CNGA3, PRDM16, POU6F2, TMEM8B, TNFRSF13B, CTRC, TEX30, PSPN, FGFBP1, BAMBI, GPC1, PDE12, MSRA, ABLIM3, PTPRT, ELAVL4,
NTN1, THRB, BFSP1, CDH9, KIR2DS2, VSX1, ZPBP, FAAP20, SHANK1, EPHB6, ARHGEF18, IFNW1, SPTB, LRTM1, ATP8B3, CACNA1E, TACR2, ADAMTS12, SCN4A, HTR1E, ASIC3, SCN5A, CNKSR2, NFKBIE, FSHR,
ADGRL1, TAS2R13, NCR1, DUSP21, MAGEC3, CELA3A, PRRG3, USP29, RAPGEF4, CD37, POU3F4, ZP2, SLCO3A1, MYBPH, CD81, NTNG2, SACK1E, DIPK2B, OAZ3, ZNF175, AIPL1, FAABTP, ADIRF, POU3F3, VAV1,
RBPJL, FOXE3, CALCR, TULP2, ZFR2, NPHP1, RAG1, SLC4A3, CDC42EP2, TUBA4A, RAB40A, GUCY2F, SH3GL2, DRC3, TSPAN5, ZNF506, TFAP2B, TMEM223, RECK, GUCY1B1, GAS6, TSSK2, OR7A10, LRRC49, TXNIP,
SCIN, PID1, ZNF221, UTF1, CXCL2, SLC15A3, PGBD5, ADRA1B, ADAMTSL2, GUCA2B, S1PR2, IMPG1, RRAS, PLSCR2, PRKX, ANKRD2, DNAAF1, CHRNG, PPP2R3A, PARM1, RAB11FIP5, UMOD, FAM131A, PRSS22, GNRH2,
CCL7, KCNQ3, FPGT, CAMK1G, TSKS, GABRB2, SIGLEC15, FSHB, CFAP46, HCN4, CAMK4, COQ8B, TPPP, H1-4, LYZL6, PLA2G15, CD200R1, CYP17A1, PMVK, RNASE12, MBOAT2, RUFY1, HES2, RBM8A, BAD,
STXBP5L, TNFSF9, PTGER1, POU1F1, FGF14, HIC1, DOT1L, EPS8L1, PGK2, CHRM4, CD101, MED9, PDE4A, UCN, ZNF250, TESK1, PAPOLB, A4GALT, GNAT2, H2BC6, GPR37L1, KIF24, PIP5K1C, MYL11, PEX5L,
GJA3, PITPNM3, H2AC7, CYB561, SLC28A3, WDR91, NPVF, P2RX2, NFATC4, NTN3, OR2J3, PILRA, CSN1S1, NPDC1, RERGL, KIAA0513, NABP1, NCF2, NRXN1, OTUD7B, GRIK3, TTLL7, HOXD13, CLDN11, NPAP1,
SGTA, PSTPIP2, MYH1, OR2H1, SH2D3C, GPR32, PAX4, NMUR1, RHBDF1, SPINT1, GRM2, OR1E1, RNF186, ZBP1, ST6GALNAC5, MSH4, TSSK1B, CAMKV, TEX13A, GAGE1, TUBA4B, KCND1, SLIT3, CFAP43, CACNA1B,
TRPV5, ROBO3, TRMT1L, MFAP5, NT5E, RAB6B, B3GNT4, IL1RAPL2, INHBC, RALYL, GPR21, UBQLN2, BRS3, BFSP2, MROH9, DTX3, PTPRD, RAC2, BBS9, PADI2, HOXD12, SEMA7A, OVOL1, MYH7, KCNJ6,
PLD3, CCDC177, PDHA2, XCR1, PCDHGA11, TNNI1, PLEKHO2, H2BC3, TRIM49B, KRTAP2-3, TMPRSS6, NDUFAF5, AKT3, CACNG1, RAB3A, MEF2B, ADAM29, TARS2, ATP2B3, CLIC5, TRIP6, LOC100652777, FUT6, PPP1R37, P3H2,
TSHB, INTS1, WASHC5, MGAM2, KCND2, CRX, SPMAP2, PPP1R14D, DRD1, LRIT1, GABRQ, PHF24, DUSP7, SLC22A13, IL7R, TCAP, CHRNA4, INA, PDCD1LG2, SYN2, SEPTIN4, SLC5A4, IL36A, KCNQ2, SOX14,
CHRND, CLCA4, DYNC2H1, CRYBG2, GDAP2, PLA2R1, LTC4S, SPINT2, FGF22, FN3K, AMHR2, KIFC3, RAD21L1, DNAL4, AIF1, LY6H, GRIN2A, S100A14, SCPEP1, TACR3, ARSJ, BEND5, CCDC134, PRKAR2B, CUL9,
LDAF1, ADAP2, MYBPC2, RAPGEF3, FGL2, RBP3, ZNF557, TFCP2L1, FOXD3, NEUROD2, CDH20, ZNF132, ST8SIA5, ESS2, GNGT2, PPDPF, PLAAT4, MAPK8IP2, FANCF, TSPAN12, KCNC1, FBXL8, SERPINI2, GJA9, EMILIN2,
C3AR1, OR2W1, SCN2B, ZFP2, H1-5, ATP6V1B1, SLC8B1, RIC8A, MAP2K7, TAS2R1, ZBTB48, PPFIA4, FNDC8, AOC1, CATSPERH, FLT4, ERBB4, MAPRE3, PCDHA6, H1-2, LOC102725023, SLC30A4, PCDHB8, ADRA2B, HTR2A,
FHIT, ADRB1, PCDHGA9, DOK3, PPP1R13B, KIR2DS4, ASB1, NCR3, MAP3K7CL, OBP2B, RDH5, PLEKHJ1, ARL15, POM121L2, CARD14, SH2D3A, H2BC12, TMEM231, TRIM3, LRRC8B, HIGD1B, GPR161, GRK4, EFNB1, HCRTR1

Decreased expression (1000):
RPS4Y1, ANXA5, ALDH1A1, RHOB, S100P, GDF15, ETFB, ANKRD10, HMGA2, APOB, APOH, CEBPA, APOA2, AHSG, ITIH2, APOA1, ASPSCR1, SEC23A, MTTP, HPD, NFIL3, MGST2, SLC5A6, SLC25A13, FBXO7,
AGMAT, AKT1, ODAM, SERPIND1, C5, OXA1L, PCBD1, AMBP, IGFBP1, PYCR1, LYZ, IBTK, MCUR1, APOC3, MAP4K4, NCOA4, APOE, APOC1, EML4, ABCC2, TRAM2, PPP2R3C, COL9A3, SERPINC1, PUF60,
RPS6KA3, PROS1, SSUH2, CLPX, GPC3, PPM1D, ANKRD17, RBP4, HLF, MBNL3, PRPSAP1, ABCG5, PECR, ACSS3, ASCC3, NNT, REV3L, CHPT1, SULT1A2, CASC3, AUH, PROM1, SCAND1, CHMP4B, TARBP1,
PIPOX, JMJD1C, FXN, KIF5B, MARCHF7, MTPAP, SESN1, PON2, HACD2, CYP1A1, ORM2, DDX5, YTHDC1, ORM1, MEX3C, YME1L1, B4GAT1, RSAD1, BCAS3, AKAP8, IPO4, ZBTB11, WDR12, ENOPH1, SCFD1,
KIF1B, USP8, TMX1, SERPINA7, ADI1, MRPS7, CSK, EZH2, NSMAF, CPB2, CFI, SCAF8, RPN2, PARP4, PUM2, CCNA2, FKBP3, KDM5D, WDR43, TPX2, FBF1, SREK1, CNNM3, NEMF, IST1,
ARGLU1, DDX3Y, A1CF, TLE1, COCH, SEC16A, SPHK1, MRPL12, TFB1M, NPLOC4, CRYZ, BLVRA, EIF1AY, VAT1, TXLNA, KDM3A, DHRS2, RNF220, VPS54, FGG, RAB4A, SUPT16H, ABCE1, CPNE2, UBA2,
DMAC2L, CSE1L, IDE, PLOD1, PFN1, LGR4, A2M, PTCD3, LYRM1, ALG8, FGA, HERPUD1, ZMYND11, SEC31A, KIF14, NHERF1, PM20D1, SLC16A6, FABP1, BCLAF1, SIAH2, CIDEB, GMDS, SLC43A1, BIRC2,
ANP32B, PRMT5, YTHDF3, SULT2A1, ABCB6, PGC, ZNF518A, SMC5, MRPS2, APOM, GCSH, SSR1, MRPL19, ACIN1, FGB, HSPD1, ECHDC1, TMEM135, ZNF556, COMMD3-BMI1, SEC24A, URM1, SAA4, ARL5A, UFM1,
CLTC, DCXR, GCFC2, BNIP2, ETNK1, GSTT1, CAPNS1, FASTKD5, ASGR1, PEBP1, MCM3, IGF2, SERINC5, SLC25A2, CNRIP1, NUBPL, PHKB, FOXRED2, P4HB, CD99, SCCPDH, TM9SF1, MCM10, EAPP, YAP1,
SLC38A10, ZHX2, TRPC4AP, CAPZB, WDR33, TXNDC5, AKIRIN1, STAM, FRS2, KPNA2, IQGAP2, IARS2, CDK4, ZBTB35, PLIN2, CD320, C1GALT1, THAP11, GOLPH3, SEC61B, XPO1, ACY1, F7, SMAP1, SERINC1,
YRDC, RELN, BLTP3B, DUSP9, ITIH3, ZCCHC8, NPIPB5, CAPN7, CRLF1, MTO1, WAPL, LANCL1, PRPF39, ELOVL2, PLK1, ITCH, TUBD1, LBR, NCOA3, STOM, IL17RB, NR0B2, ASF1A, SLC19A2, AFG3L2,
PRCP, CCDC6, NFS1, DLK1, CHD1, OSBPL9, HADHB, STX17, DNAJC9, CTCF, SLC39A4, SLC2A8, EHBP1, TIA1, YIF1A, IGF2R, PYGL, MAGED4B, SRSF2, ATP7B, TMEM123, LYSET, FNBP4, RPS6KB1, AKR1D1,
MED17, MARCKSL1, SRP54, DHRS11, RHBG, APEX1, GK, ANAPC1, UQCR10, NIPSNAP1, TBC1D4, LYPLA1, SLC35D2, HELZ, TTC28, SMAD2, HEATR3, ASGR2, SLC35H1, ISCA1, SP2, FLVCR2, CTSH, ANP32E, ASXL1,
UBIAD1, CHKA, PSMG1, PSMA3, PNPO, CEMIP2, VCP, ECD, UQCRC2, LASP1, NFE2L2, CTPS2, SPAST, RBM39, SERPINF2, HNRNPR, UQCC1, PPP2CA, TMEM214, SNX5, PCK2, PIEZO2, RNASE4, PPP6C, MAP3K4,
SMG8, SLC39A6, PSPC1, ZC3H7A, PFAS, IGF2BP2, C4BPB, COQ2, ALDH18A1, TCERG1, GYG2, ENDOG, SMIM10L1, F5, RANBP9, IKZF5, RBM14-RBM4, ATP6V1G1, ATG9A, NARS2, ASCC1, PIR, SERPINF1, RPS15A, RBM6,
YTHDF1, DONSON, SNX6, HDAC1, MAPK6, GUF1, EIF4A3, GSK3B, SMCO4, DUS1L, MNAT1, SCRN1, ARID4A, POLA1, UCKL1, GPM6B, ATAD2B, CNIH1, PSMD10, TENT5A, GALNT2, PLAC8, TIMM9, UBP1, FGL1,
HNRNPDL, AIMP1, INPP5A, LOC112694756, APMAP, MDN1, PELI2, GAA, DNMT3B, ATP5F1A, MTIF2, SACS, TF, MEMO1, SLC30A10, NSMCE4A, ATP5PD, CYP27A1, ARHGAP12, PDE3B, PHF10, NEDD8, RMDN1, HAUS4, CNPY2,
GLRX, POLR3E, RBM15, TOR1AIP1, POLG2, PCYT2, TMEM267, CHSY1, TMEM185B, TLCD3A, MICU2, UTP18, ATMIN, PMPCA, KAT7, KDM1A, IARS1, HADHA, CCDC59, MAGED1, CASP7, PHB2, FNDC3B, TOP2A, MCCC2,
SERPINA3, LOC128125822, QDPR, PSMB5, GRSF1, ATP6V0E2, NAE1, NCBP3, MGA, SRSF6, HSPE1, GATA4, CTNNAL1, KYNU, CEP43, ASAP1, RPS27L, GCH1, JARID2, SLC17A9, SPOP, GAS2, TMEM87A, CDKN1B, BAZ1A,
JPT1, MRPS16, FTL, SLC39A14, RIOK2, RETSAT, PRP4K, CEBPZ, TOP2B, USF2, UGGT1, CNDP2, PSAT1, GGH, GRB2, ZBTB24, GRB14, UBE4B, NCOA6, HSPA5, B2M, SLC22A3, LCAT, PJA2, TESC,
APLP2, SLC27A2, RAB5IF, VCPKMT, ANG, TOR1AIP2, QPRT, MSX1, DCPH1, PHACTR2, ANKRD40, RPL36AL, ZBED1, ARID3A, TRIM28, GGNBP2, TOMM70, UBFD1, SNX24, TBCB, MCM5, PDF, TBX3, CDR2, SPTSSA,
MRPL42, TRIAP1, ILK, APPL2, YTHDF2, PRKAR1A, SCML2, CRYL1, PPM1H, RPP38, COL18A1, SLC41A3, TMEM131, GLDC, NAA35, CCT6A, FAM169A, SH3BP4, FKBP10, RNF167, VIL1, SLC47A1, PLEKHB1, SEC13, MATN3,
CPSF6, WAC, MLANA, CLCN5, MID1IP1, CDC123, PPIG, BST2, DMAC2, NDUFS1, WDR82, GOLGA6L9, DBF4, SH3D19, TAF9B, SLC7A6, SDR39U1, VDAC1, GALE, SPATA20, MYC, TAF11, FMR1, PPT2, LOC124907837,
NPR2, STK25, SBNO1, TM9SF2, DENND5A, ERLIN1, NME4, RPS26, POTEF, TM4SF5, ZNF443, GEMIN2, RMND1, EXOSC8, ROCK2, UQCRFS1, PIGB, RTRAF, CDK6, CDCA4, STARD7, SRSF3, DDX46, SINHCAF, PSMB1,
RBBP6, LARP4, PNN, ATP5MC1, MTR, PPP4R3B, THAP12, CEP85, CA5A, ACBD4, SMCHD1, NRIP1, CTSC, NELFCD, GALNT1, YWHAB, VDAC2, HNMT, NPC1L1, SLC7A9, UPF2, PTPRG, DPH2, NOL11, NIP7,
FOXN3, PRKAB2, RNFT1-DT, CD164, COQ10B, SMN2, ALDH4A1, PCBP1, KANSL1, ESF1, DECR1, SAE1, ARPP19, CCDC85C, LRPPRC, PEG3, CENPC, CDIPT, E2F6, ELF2, ARFGEF2, HAPSTR1, SMARCA5, MTUS1, GRID1,
UPF3A, TRIM26, KRT10, ZC3H15, KLHDC2, PARN, FOXK2, PAXBP1, ATP5F1B, ITPRID2, SOAT2, MBL2, BLMH, PPP1R8, ARL6IP1, NPC1, CYP20A1, SEPHS1, DGAT1, BPTF, CPNE1, PSMD12, PSMC4, DAAM1, DHX29,
DAZAP1, PDSS1, RNF144A, TBP, BMS1, CCT3, MAK16, SLC2A2, RALGAPA1, PHYH, KIN, ASXL2, SLC35A1, NUP160, SPTLC1, STAG2, BAG2, TRAPPC8, GTF3C3, LIPC, ADH6, CST3, IVD, NRBF2, MBIP,
MCM9, HMG20A, RNF114, CDCA3, HACD1, CMPK1, UGT2B28, ENTR1, MMP24-AS1-EDEM2, RNASE7, ZDHHC6, CDPF1, EIF4E, EMC8, THUMPD1, UCK2, RPS27, GLT8D1, NAA16, HSDL2, TBC1D5, PMF1-BGLAP, LAMP2, PABPN1, GNPAT,
LANCL2, NEDD9, SRSF10, SIGMAR1, DDX56, GJB1, PSMA6, RANBP2, MED4, DCAF11, RNMT, ISCU, SETD1B, ERH, STAU1, ZNF146, PLOD3, WDR45B, PAICS, ABCA5, NEK9, XPOT, TJP2, SIRT1, WDR6,
SNRPD3, SP3, TTC31, PIP4K2A, LCMT2, S100B, USP36, HIBCH, ASAH1, HEBP1, RBMS1, COX15, GOLGA8A, SOBP, SF3B1, LGALS3BP, CENPN, ACOX1, ATP1B1, SMARCA1, PLAGL2, TIMM13, CIDEC, SPC25, ANGPTL8,
SUZ12, TRIM24, CH25H, FCHSD2, ACTG1, METTL17, CYTH1, SOAT1, ID2, NT5C, DOLPP1, SLC25A40, HNRNPA2B1, SOCS6, PHGDH, TGFBI, POLR1G, FASTKD1, SKIC3, GPATCH8, CAMKMT, STAMBP, NUP54, ASB9, SMPDL3A,
LAIR2, LRP5, PAAF1, DHFR, NMD3, HNRNPK, PUM1, OGFOD1, JADE1, ZSCAN5A, VTN, CTSA, BZW1, CCNB1IP1, TKFC, CARMIL1, NDUFAF4, MXRA8, NDRG3, WDR1, STAT3, CLDN15, ERBB3, CTDSP1, FAM53C,
AP5M1, GDI2, SRRM1, LUC7L3, EIF5B, SERBP1, ZBTB10, TYR, GTF2H5, DDTL, MRPL58, STX16, UTP20, ATAD2, GPX2, COPB1, ATP5MC3, HDLBP, PCMTD2, H3-3A, NGLY1, COX5A, CHURC1-FNTB, CYP19A1, CABIN1,
CYP4F2, SRSF9, KIF20A, OPA3, QKI, BRD3, RPS6KA1, SIAH1, NUP43, GMPPA, ACTN4, EHHADH, PREB, RCOR1, SYNCRIP, ERAL1, RBM28, SLC38A6, BPNT2, GMPR2, MMD, TFB2M, TMED7, PAIP1, HEXIM1,
SFPQ, CD96, EP300, PSME2, PHB1, ANPEP, USP1, SAR1B, HMMR, IMMT, CRY1, KHK, LIN7A, MAPKAP1, SECISBP2L, INPP5F, AZIN2, MAPRE1, TMEM255A, CCNJ, TTK, SORD, PRDX1, TSKU, FAM8A1,
THTPA, PICALM, PROSER1, SECISBP2, SCML1, DEK, PEX13, CSTF3, MED13, HNRNPD, PPIP5K2, CEBPG, GOLGA4, TIMM23, SLC22A5, SNTB1, CDC50A, MAP4K3, CTPS1, COLGALT1, ANAPC5, AAR2, LIN7C, SKA1, LGR5,
RCBTB1, MRPL3, DLGAP5, UBE2G2, EDF1, RTCB, EPRS1, ASAP3, NEK3, CSTF1, ABCB4, CNOT9, CDC73, BCL7B, RBM25, OIP5, CDKN2AIP, PLCG1, MTG1, ZMPSTE24, NDUFB1, ZNF189, ADGRG6, MAT1A, SUMO4,
RBM7, SYNGR2, WWP1, SF3A1, R3HDM2, NES, FER, HDDC2, NETO2, GOLGA1, PSME1, PPID, SIRT7, CGGBP1, IMPA1, ADPGK, FASTKD2, ABCG2, ASDURF, ZFX, HP1BP3, DAG1, NAGPA, SUMF2, SIRPG,
TUBGCP5, SS18L1, UVRAG, MARK3, ACOT2, RBM10, SERPINA10, DNAJB14, POGLUT1, TSPAN6, TIGAR, NAPG, SLC1A5, FOSL1, CENPA, NUP210, KAT6B, PDZK1, DDB2, RPRD2, SHCBP1, CAND1, HSP90AA1, MLLT10, U2SURP

Gene list: CRCGN015_HEPG2_48H:K07
trichostatin-a 10.0 um perturbation at 48 h in HEPG2 (Carcinogenome)
